Gene list: Linking Müller Glia Degenerative GSE121858 1
Species: Mus musculus
Database: Enrichr library RNAseq Automatic GEO Signatures Mouse
Study: GSE121858
Set type: genes differentially expressed between conditions of a GEO RNA-seq study

Up-regulated or higher (250):
Gnat2, Hmgb2, Sfxn5, Prpsap2, Nt5e, Pin4-ps, Ephx2, Bzw2, Tma7, Slc13a5, Kpna2, Tph2, Cmtm5, Atp8a2, Acad11, Stom, Myrip, Fam3c, Apobec2, Arid3b, Erich6, Elmod2, Meig1, Uqcrh, Fam149a,
Gjd2, Bbs5, Nrarp, Rpe65, Duxbl1, Hmgcs2, Eps8, Slc25a33, Nme5, Olfm4, Gstk1, Phyhd1, Lca5, Kcne2, Vopp1, Ebpl, Epas1, Usp6nl, Ppef2, Ccdc126, P2ry12, Crx, Drc3, Pex5l, Trappc2b,
Gpld1, Grtp1, Tmem229b, Kdm5b, GM43796, Arhgap24, Gpr37, Slc16a6, Hmgn2, Gulp1, Rdh12, Prkca, Ndrg3, Gnb1, Lrrc46, Cacnb2, Egf, Iqcg, Nadk2, Ndrg1, Mtfr1, Bmp3, Knstrn, Ift70a1, Sec22a,
Haus8, Rpgrip1, Slc16a1, Sdhaf4, Plaat3, Rorb, Prkd1, Dpf3, Bbs9, Dusp14, Wdr17, E130114P18Rik, Aqp1, Fhod3, Glp2r, Lrrc66, Spon1, Serhl, Ptch1, Mpped2, A930003A15Rik, Ckmt1, Ttc39c, Ndufs2, Dpcd,
Rlbp1, Rabgef1, Tube1, Atp6v0e2, Trafd1, Hepacam, Arl4d, Camk1d, Glul, Cyp2j9, Tmem138, Fsbp, Mlc1, Usp33, Lpin1, Ccdc24, Sv2b, Dync2i1, mt-Nd3, Pygb, Ndrg2, Fbxo36, Rims2, Srr, Glb1l3,
Polg2, Katnal2, Kif9, Ca14, Gulo, Zfp444, Thoc5, Ttr, Dpyd, Ifi208, Sirpa, Otx2, H1f2, Cds1, Ptpn21, Pla2g7, Kcnv2, Fam53b, Jam2, Galm, Psenen-ps, Plekha2, Cc2d2a, Mylk, Paqr4,
Plpp2, Cnksr1, GM15662, Bbs7, Arl3, Gm1110, Slc38a3, Bbs2, Igf2, Dpysl3, Klhl3, Hcls1, Herc3, Tmem237, Glb1l2, Drc2, Ttc8, Nrep, Ext1, Insm1, Pde8b, Abca8a, Fam229b, Rspo2, Prkab1,
Dync2li1, Saxo6, Cfap61, Ing4, Fam107b, Ntm, Pierce2, Pfkfb2, Dmd, Apela, Pdcl, Cyp2d22, Aldh1a7, Gramd1b, Kdm3b, Rrh, Zfp472, BC023829, Pip4k2c, Sesn1, Inpp5k, Naa11, Pla2g5, Gdpd2, Rps6ka2,
Cox7a2l, Katnip, St6galnac2, Dnmt3a, Spc25, Smug1, Zdhhc16, Abca13, Lrit2, Scamp5, Arg2, Acot11, Gucd1, Tex28, Cngb3, Cyp4f14, Rbm7, Wwox, Tmem218, Ccn4, Scn4a, Akr1e1, Slc25a35, Ift70b, Ano2,
Epb41, Bbs1, Nr2e3, Rftn2, Pcyt1b, Syt15, Heatr5a, Mmd2, Pde6d, Ppp3cc, Optn, Ift122, Col26a1, Chst3, Coxfa4, Vldlr, Abca6, Agtrap, Dnai2, Arhgap10, Dock8, Cdr2, Clec2e, Laptm4b, Ppil6

Down-regulated or lower (250):
1810049J17Rik, A2m, Abcb1b, Adamts1, Adamts7, Aen, Agpat2, Ahcyl, Ahnak2, Akap12, Aldh1a3, Amd2, Amotl1, Ankrd6, Ano6, Anxa2, Anxa5, Anxa7, Apoo-ps, Arhgap22, Arpc1b, Arrdc4, Atf3, Axl, B3gnt2,
B4galt5, Bag3, Baz1a, Bcl3, Bhlhe40, Bid, Bmp1, Casp8, Ccdc86, Ccl2, Ccl3, Ccl4, Ccl7, Ccn1, Ccnd1, Cd44, Cd63, Cd68, Cdh13, Cdkn1a, Cebpb, Cebpd, Ch25h, Clcf1, Clec7a,
Clic1, Cmtm3, Cnn2, Cnn3, Crispld2, Crtap, Cryab, Csf1, Csrnp1, Ctsh, Cxcl1, Dlx3, Dock1, Dsc2, Ecel1, Ednrb, Efhd2, Egr2, Eif4g1, Elp6, Epha2, Esm1, Ets2, Ezr, F3,
Fblim1, Fgfr1, Fgl2, Flna, Fosl1, Frmd4a, Ftsj3, Gadd45b, Gap43, Gch1, Gcnt2, Glipr2, Glis3, Gm10193, Gm10780, Gm12070, Gm12895, Gm12896, Gm14519, Gm28437, Gm4459, Gm5430, Gm5776, Gm7336, Gm7666,
Gm9794, Grip2, H2-K1, H2-Q4, Hbegf, Hmga2, Hmox1, Htr3a, Icam1, Icosl, Ier5, Ikzf4, Il1rap, Il33, Irak1, Irak2, Irf1, Irf2bpl, Itga5, Itpripl2, Jpt2, Klf10, Krtap4-16, Layn, Lcn2,
Lgals3, Lif, Lilrb4a, Lilrb4b, Litaf, Loxl1, Lrg1, Lrrfip1, Lyn, Map2k3, Map3k6, Mapkapk3, Mettl1, Mideas, Mrpl52, Mrps6, Msn, Mt2, Mtap, Mtmr10, Mvp, Mylk2, Myof, Nav2, Nes,
Nfkb1, Nfkb2, Nkain1, Nme2, Noc2l, Myc, Nupr1, Oaf, Osgin1, Osmr, P2ry2, Palld, Parp3, Pde2a, Pdlim4, Pdpn, Peak1, Pfn1, Phlda1, Phlda3, Piezo1, Pim1, Plat, Plaur, Plin2,
Plp2, Ccn3, Ppp1r14b, Pprc1, Prr5l, Prss56, Ptgfr, Ptrh1, Ptx3, Pvr, Rab11b-ps2, Rab31, Rai14, Rbm3, Rbp1, Relb, Ripk1, Rnd1, Rnd3, RP23-402O17.1, Rpl17-ps8, Rpl34-ps2, Rpl35rt, Rpl39-ps1, Rras2,
Rrs1, S100a10, S100a11, S100a6, S1pr2, S1pr3, Sbno2, Sdc4, Septin11, Septin9, Serpina3n, Serpinb2, Serpine1, Sh3pxd2b, Slc14a1, Slc17a8, Smad3, Socs3, Sox2, Specc1, Spsb1, Srsf2, Stat3, Steap3, Stk40,
Stx11, Tagln2, Tgfa, Tgm2, Tmbim1, Tnfrsf10b, Tnfrsf12a, Tnfrsf1a, Tns3, Tpm4, Trim47, Trim72, Trp53, Tuba1c, Tubb6, Ubb-ps, Utp18, Vasp, Vat1, Vcam1, Vgf, Vim, Wdr46, Wwtr1, Zfp36l1
